Change Thp-1 Hsv-1Ul37Wt Hsv-1Ul37C819S GSE114966 1
Homo sapiens, Enrichr library RNAseq Automatic GEO Signatures Human

Study: GSE114966
Set type: genes differentially expressed between conditions of a GEO RNA-seq study

Up-regulated or higher (250):
NLRC5, EPSTI1, PHACTR4, MX2, PNPT1, DHX58, PARP9, SHISA5, CSRNP1, LRG1, FEZ1, SGK1, MX1, TNFAIP3, PLSCR1, LYN, IGFBP3, RAB8B, CDKN1A, PDGFA, LACTB, APOL6, ISG20, AP1S2, BIRC3,
FGD2, SRC, NFKB2, NCF1, DLL1, CYBB, TNF, NFKBIZ, CHMP5, PRDM1, TMEM138, MLKL, BATF2, EPB41L3, BLZF1, GBP1, TRIM69, PARP12, HMOX1, LY6E, PIK3AP1, MUC1, CD83, RNF213, LAP3,
TAGAP, IFIH1, SDC4, BST2, NFKB1, TNFRSF10B, TMEM176B, TRIM21, RSAD2, HERC5, HELZ2, PARP14, KCNJ2, MYD88, SQSTM1, SHFL, MSC, PPM1K, SAMD9, RGS16, SERPINE2, TNFSF10, SLC2A6, IFNGR2, MAML2,
IFIT1, TNFSF13B, BMF, CCL2, IFITM3, CIMAP1B, HERC6, IFI6, IRF9, FERMT3, NFE2L3, PAX5, PLEKHA4, APOL2, NCOA7, IL4R, OPTN, RAB7B, CHST2, SAT1, NFKBIA, IL7R, PTGIR, DDX60, PLAUR,
PIM3, IFI35, ATP10A, PIM1, LIMD2, CMPK2, RGL1, THEMIS2, DDX60L, IFIT5, PPP1R15A, IFI44L, PLA2G4C, IL1RN, HSD11B1, TYMP, IFI27, MASTL, OAS1, THBD, TRIM34, AHR, APOL1, EIF2AK2, SAMD9L,
EHD1, ICAM1, GBP2, PLEKHO1, HCK, TNFAIP2, ATF5, SNX20, FGL2, GCH1, GRINA, NPTX1, TIFAB, CCL3, DLL4, APOBEC3G, AXL, SOD2, GADD45B, NAMPT, IRF2, TRIM56, GBP5, FCGR1BP, NOD2,
DUSP6, DTX3L, GBP4, USP18, IFI16, ME1, PTGER4, SOCS3, RELB, WARS1, VEGFA, PSTPIP2, CYLD, ALAS1, FTH1, IFIT3, ZNFX1, JUN, FCAR, PARP10, MAFB, MOB3C, RIGI, KCNN4, CYB561A3,
LACC1, PTX3, ZCCHC2, ARHGAP31, RP11-468E2.4, OAS3, NFKBIE, IFI44, HIVEP2, CRIM1, SBNO2, IL10RA, SLC43A2, PEA15, TAP1, CMTR1, NCF1B, STAT2, DAPP1, CXCL8, GAS7, POU2F2, ZMIZ2, SP110, TRIM5,
CXCL10, BTG2, RNF19B, DRAM1, IRF1, UXS1, MYO1G, IL4I1, CCR1, PHF11, ADAR, PML, RASA4, OASL, TRIM22, SIGLEC1, RBM43, ACSL1, SLAMF8, JUNB, C3, IKBKE, BCL3, UBE2L6, LGALS9,
TNK2, TRIM25, CD40, ZFP36, TOR1B, CCL8, SAMSN1, ZC3H12A, CNP, IRF7, S100A9, LPXN, TNIP1, PNKD, ISG15, IFITM1, IFIT2, REC8, STAT1, XAF1, RTP4, CPM, IL1B, OAS2, NCF1C

Down-regulated or lower (249):
ABHD15, ACACB, ADGRA2, ADISSP, AGO4, AK2, AKAP1, ALAD, ALDH3B1, ANKRD55, ANKZF1, APBA1, ARHGEF6, ASPNAT, ATG16L2, ATP8B3, B3GNT7, BAHCC1, BCL2, BDH1, BIK, BMP8B, BRD3, BRI3BP, BTBD2,
CA2, CACNA2D3, CACNB1, CAMK1, CAMKV, CAT, CBFA2T3, CCDC112, CCNG2, CD1D, CD84, CDCA7, CDK20, CFAP119, CIDEB, CLCN7, CLMB, CLTCL1, CNOT8, CNR1, COL8A2, COL9A3, COQ8A, CORO2A, CPT1A,
CXCR2, CXCR4, DEPTOR, DGKD, DGLUCY, DHRS9, DOP1B, EHMT2, EIF4EP2, ELFN2, ERLIN1, FAM117B, FAM216A, FAM53B, FAM78A, FBP1, FES, FLRT1, FNDC10, FOXP1, FOXRED2, GATM, GIT1, GLCCI1, GLO1,
GOLGA8N, GPA33, GPATCH11, GPD1L, GRAMD4, GRK2, GSE1, HAL, HOMER3, HPS4, IDH1, IMPA2, IMPDH1, IMPDH2, INSR, IRAG2, IRF8, IRX3, JADE1, JAG2, JCAD, KBTBD11, KCNAB2, KCNK5, KCNQ1,
KIAA0930, KIT, KLHDC3, KLHL30, LAMP5, LILRA2, LPCAT4, LRFN4, LRRC37A4P, LTA4H, LYL1, MAP4K1, MEF2D, MEIOB, MFNG, MICAL1, MID1IP1, MIS18BP1, MLC1, MS4A3, MS4A6A, MTARC1, MUM1, MXD4, MXI1,
MYADM, MYB, MYC, MYO18A, NCS1, NHERF1, NIPAL3, NMNAT3, NREP, NTSR1, NUCB2, NUDT16L1, NUDT7, OAF, OBSCN, ONECUT2, OSBPL1A, OSR2, OXCT2, P2RY2, P2RY8, PADI2, PALD1, PAQR8, PBXIP1,
PCYOX1, PCYT2, PDCD4, PHACTR3, PHF7, PHGDH, PINK1, PLAC8, PLB1, PLD4, PLPPR3, PODXL2, POU2F1, POU4F2, PPM1H, PPP1R21, PPP1R27, PPP1R3G, PRRG4, PSAT1, PTPN18, PTPN22, PYCR1, PYGL, RAB44,
RASGRP2, RCAN3, RET, RGS18, RNASEH2B, RNF44, RNH1, RP5-850E9.3, RPS6KA4, RUBCNL, SAPCD2, SCAMP1, SCAMP5, SCUBE1, SEMA3G, SERPINB10, SERPINB2, SERPINB8, SESN3, SETDB2, SFXN3, SIGIRR, SKI, SLAIN1, SLC17A5,
SLC19A1, SLC22A15, SLC25A10, SLC2A9, SLC37A4, SLC38A12, SLC39A10, SLC40A1, SLC43A1, SLITRK5, SMARCA2, SORL1, SOX12, SPNS3, SPP1, SSH3, STAR, STEAP3, STRBP, SYNPO2, SYTL1, TARBP1, TCF23, TCFL5, TEC,
TERT, TESMIN, TGM5, THBS4, THRA, TLE1, TMC8, TREM2, TSPAN32, TTC7A, TUBA4A, UHRF2, VLDLR, WDFY2, WDR91, WNT7B, ZBTB18, ZBTB4, ZBTB44, ZMYM3, ZNF589, ZNF670, ZNF701, ZNF850
